Organism: Homo sapiens
Source: Enrichr library LINCS L1000 Chem Pert
Set type: genes differentially expressed after treatment with a drug or compound
Resource: https://clue.io/

Up-regulated or higher (165):
AAK1 ABCC3 ABI2 ABI3BP ACTL7A AFF1 AGFG2 AKAP13 AKR1C2 AKT3 ALDH1L1 ALG6 ANGEL2 ANK1 APOE APRT ARHGAP12 ARHGAP33 ARID4B ARID5B ARMC1 ASCL1 ASTN2 ATF4 ATP6V0E1
ATP6V0E2 ATXN10 AVEN BIN3 BTF3P11 BTN3A2 C6orf15 CACNA1D CADM4 CALU CAPN10 CASP1 CBLL1 CCDC177 CCDC25 CCDC86 CCDC91 CCHCR1 CD55 CDC25B CDC42SE1 CDH8 CDS2 CEBPD CENPN
CFLAR CHD4 CHMP7 CHRD CLPX CMAS COCH COMT CREBBP CRH CRYZ CYP2A7P1 CYP2E1 CYP2R1 CYP4B1 CYSLTR2 DCAF11 DCAF6 DDB1 DDX31 DGCR6L DLGAP2 DNAH6 DST DUSP22
DUSP3 EBP EI24 EIF3A ENDOD1 ESM1 ESRRB ETV2 FASTKD2 FBN2 FGA FLT4 FOXM1 FSHB FZD9 GART GJD2 GNL3L HAVCR1 HBB HCCS HERC5 HOMER2 HOXC5 HRH1
HUS1 ICAM2 IFT122 IFT74 IFT81 IGF1R IGHM INPP5B INPP5D IQCK IQGAP1 ITGA2 ITPR1 KCND2 KDM4C KIFC3 KRT31 KRTAP9-9 KSR1 MARS1 MPC2 NFIB NPFFR1 NPM1 NPR2
NPY4R NR0B1 NR0B2 NR2F6 NR3C1 NR4A3 NRG1 NRP1 NSUN5 NSUN5P1 NUP214 NVL OGFRL1 PACSIN3 PARD3 PCDH1 PECR POU3F2 PPFIBP2 PPP2R5D PRDM5 PRR14 PRX PTN RAD50
RASA1 RCL1 RELB RFC5 RNPS1 SNTB2 SPAG7 TAOK2 TAPBPL TCTA TJP1 TM4SF1 TMED10 VCL WSB1

Down-regulated or lower (312):
PTPRC, CD86, ALG12, RRP8, FAM149B1, FOLH1, CHMP1B, COBLL1, ALOX12, CYP3A7, CHST3, ARF4, CLDN9, URI1, CAMK2G, MTCL1, TFDP1, BHLHE40, ELF5, ANKRD55, CADM4, RBM15B, THAP11, EIF4E2, SACK1E,
IKBKE, GNAS, HGFAC, CFLAR, MBTPS1, ARSB, CLTC, CEP72, CHRNG, TNIP1, GYG2, SMC4, FOXO1, CDK17, ITIH3, TRAM2, ALX3, COL16A1, HLA-B, GOLGA7, H2AZ2, ADCY1, CARMIL1, GPR25, AMH,
CIC, DOK4, GMPR2, ACOT13, FGF18, CROCC, SGF29, GDF2, IKBKB, ARHGDIB, GABRG2, GTF3C2, DBN1, PRKACA, PTPN1, CHI3L1, CHKA, ANKRD36BP2, CHMP6, CD47, HROB, KIFBP, CDH18, COL5A1, RUVBL1,
EPO, GTF2A1, CNOT4, ASIC2, RAB11FIP2, ANXA5, MYL9, CENPA, DTNB, PTPN21, NNT, ARHGAP19, ANKRD27, AKT1, ALOX12B, CST8, MIA2, ASNS, CDKN2D, PHGDH, HCN2, ATP2B1, OXCT1, EGFR, HAMP,
WASF3, GAS7, HNRNPH2, GPATCH3, FAM149A, NPEPL1, TGFBR2, CYP3A43, PUF60, FRAT2, ANKHD1, FAM215A, DPP6, CYBA, GTPBP4, CCR9, ATP2C1, CNTRL, ASB1, BMP5, FAM13A, KHDC4, KAT7, CDC40, HGF,
ATP6V1D, BTN3A1, PPIL2, RREB1, DSCC1, BFSP2, CD84, EHMT1, EED, HDAC6, CTTN, ERI2, LAMA3, CDC16, ENSA, AQP1, MELK, ARL1, EIF4G1, ANO10, DDX18, CEP131, CSGALNACT2, FBXO9, DYNC1H1,
H2AC6, GFI1B, PSME2, FXYD3, ARMC9, ARHGEF2, BOP1, MRM2, ACTR5, LINC01565, POU2F1, APP, EML3, APC2, GMIP, CCDC15, TENT5A, FXYD5, GRK3, SH3BP5, RPA1, CASP10, CLIP2, JMJD6, CYP2C9,
APPBP2, DAXX, CHRNA4, CHD9, IL1B, FPGT, SPEN, CCL5, ARL4C, GPAA1, DGKA, ADGRA2, APAF1, ARRB2, ARIH2, CDC14A, ATP8B4, MTERF3, CSH1, MTNAP1, FGFR2, ARAP3, CD44, CDC42EP3, CHAT,
GFRA2, ATP5MJ, ARMCX5, COL4A6, ANKLE2, ARHGAP26, ELOVL5, C7, ARHGEF40, CES3, UBE3B, CENPC, NENF, HLA-DMA, ANXA3, RPN1, AP1M2, DUSP3, H2AC4, H2BC5, REEP4, YJU2, CA4, GORASP2, DEGS1,
CYP2D6, AP4S1, TIMM17B, ATP5F1C, COX5B, CCL18, CCPG1, CNOT2, CDKL5, CLU, COL11A1, GNA11, KIF14, UBE2A, ELMO1, GDI2, ARHGAP25, DNAJC1, DCAKD, GABPB1, LAGE3, ALOX5, ALAD, CA7, CDC42EP2,
LSR, CR2, GK, ASTN1, HMGCS1, HFE, HNRNPC, ATP6AP2, CRK, JPT2, GPX7, H2AC8, CLIC3, GNPDA1, BSPRY, ARMC8, COL11A2, FNBP1, PPP1R13B, ADGRE3, FERMT2, CNPY2, ACTB, C2CD2, DDOST,
NUSAP1, COA1, FN3KRP, CEP68, H3C11, GUCA2B, BLCAP, UBE2C, ZC2HC1C, CCNK, AMD1, ARHGEF10, AMACR, BCL2L10, GNB3, COX6A1, RPL39L, GRM7, GABRA5, H2BC9, EIF3M, COL10A1, APBB2, STAT5B, FRAT1,
CIAO3, FUBP1, BACH1, EPHA3, ANO2, GUCY1A2, EPHA4, GGTLC2, FUT2, PAICS, EIF4EBP1, ADAM5

Gene set: CPC006 A375 24H-BRD-K57080016-80.0
